Organism: Mus musculus
Source: Enrichr library Drug Perturbations from GEO
Set type: genes differentially expressed after treatment with a drug or compound
Resource: http://www.ncbi.nlm.nih.gov/geo/

Up-regulated or higher (229):
1810065E05Rik, 5830417I10Rik, 6820431F20Rik, Abcb4, Add3, Akr1c14, Aldh1b1, Anxa13, Apbb1ip, Apon, Arf5, Atm, Atp13a3, AW112010, BC094435, Bmal1, C78513, Ca1, Ca12, Casp4, Ccl20, Ccl5, Ccnb2, Ccnd1, Cd177,
Cd274, Cd3g, Cd48, Cd70, Cd74, Cd84, Cd96, Cdc16, Cdkn2a, Cdkn2b, Cdo1, Cdpf1, Cdx1, Chga, Cirbp, Cited2, Cldn2, Coil, Cpa1, Crlf2, Cst8, Ctsw, Cubn, Cxcl10, Cyp4f16,
Dab1, Dbh, Dbndd1, Ddx39b, Defa-rs10, Defa-rs2, Defa24, Defa31, Defa4, Defa5, E430024C06RIK, Edn2, Ehf, Epx, Ero1a, Ext1, Fabp6, Fads2, Fam151a, Fdft1, Fetub, Fgf15, Fgfbp1, Fmo4, Foxi1,
Gars1, Gas5, Gask1b, Gata3, Glud1, Gm10269, Gm10335, Gm10709, Gm12508, Gm6402, Gm7536, Gm9222, Gnb1l, Gng11, Golim4, Gpn1, Gpr15lg, Gramd1a, Gsdme, Guca2a, Gucy2c, Gzma, H2-Aa, H2-Ab1, H2-Eb1,
H4c3, Hmgcs1, Hoxd9, Hsd3b2, Id1, Irf1, Itgae, Jdp2, Kctd10, Kdm2b, Mpp1, Klf5, Klra3, Kmo, Krabd3, Krt19, Lap3, Lce1i, Leprot, Lgals6, LOC100044627, LOC100503055, LOC381765, LOC624295, LOC630855,
Lyz1, Maf, Map3k6, Mbnl1, Meltf, Mep1a, Mgat4c, Mki67, Mmgt2, Mmp7, Mrfap1, Mt2, Mtarc1, Mup7, Myo19, Naip5, Naip6, Neu1, Nfkbia, Nkg7, Npm3-ps1, Nts, Oat, Or4e2, Osr2,
Pcsk1, Pglyrp1, Pof1b, Ppnr, Prss23, Prss32, Psg-ps1, Ptprf, Pyy, Qrich1, Rack1, Rad23b, Rcan1, Rin2, Rpl10, Rpl10a, Rpl13, Rpl19, Rpl28, Rpl3, Rpl31-ps12, Rpl31-ps17, Rpl34, Rplp0, Rps15,
Rps18-ps6, Rps26, Saa1, Satb2, Scd2, Scin, Scpep1, Sdc1, Sdc4, Septin3, Sinhcaf, Slc15a2, Slc16a4, Slc1a1, Slc22a22, Slc25a24, Slc34a2, Slc38a1, Slc51a, Slc52a3, Slc5a6, Slc5a8, Slc6a4, Slc7a10, Slc7a1,
Smad6, Smim10l1, Snai3, Acat2, Socs2, Sqle, St3gal4, Stard4, Stk25, Suox, Tgif2, Tmigd1, Tnfaip3, Tnfaip8l1, Trgv1, Tuba1b, Ubr2, Ush2a, Vmn1r54, Vnn1, Blm, Vsig4, Xpnpep1, Xpnpep2, Xpo5,
Ybx3, Zbtb37, Zc3h12a, Zfp109

Down-regulated or lower (371):
2310030G06Rik, Abcc2, Abcc3, Abcd2, Abhd2, Abhd3, Acaa1b, Aco2, Acot12, Acsf2, Actg2, Acy3, Ada, Adamdec1, Adh1, Adsl, Adtrp, Ahcyl1, Ahsa2, Aifm1, Akr1b7, Akr1c13, Alas1, Aldh1a7, Aldh4a1,
Alox5ap, Ankrd13c, Apob, Apobec1, Apoe, Apol9b, Aqp3, Aqp7, Atp6v0e, AW549877, Azin1, B3galt5, Basp1, Bhlhe40, Bkgd, Blcap, Blnk, Bmp8a, Bmp8b, Bnip3, Bpifb5, Bpnt1, Bst2, C3, Ca2,
Ca3, Ca4, Cald1, Casp3, Casp6, Cav1, Ccdc71l, Ccdc90b, Ccdc91, Cd24a, Cd55, Cd81, Cda, Cdc27, Cdr2, Ces1f, Ces2g, Ces4a, Cfd, Cgref1, Chchd3, Chfr, Chordc1, Chpt1, Churc1,
Ciao2a, Cidec, Cisd1, Ckb, Clic4, Coq7, Coq9, Cox6b2, Cox7a1, Creld2, Crisp2, Crot, Csrp1, Cth, Ctsh, Ctsl, Ctsz, Cxcl16, Cyp1a1, Cyp2b10, Cyp2c55, Cyp2c65, Cyp2j6, Cyp3a11, Cyp3a13,
Cyp3a25, Cyp3a41b, Dbp, Ddc, Ddt, Dgat2, Dglucy, Dhrs1, Dio1, Dlat, Dlgap5, Dmpk, Dnaja1, Duoxa2, Dusp6, Eci3, Ecm1, Eeig1, Eepd1, Ehbp1l1, Ehd4, Ehhadh, Endog, Enpp3, Entpd5,
Errfi1, Etfbkmt, Exoc7, Fabp1, Fam3b, Fam3d, Fbln1, Fcgrt, Fhdc1, Fmo1, Fmo5, Gadd45a, Gch1, Gm2897, Gm3373, GM6453, Gm9706, Gm9790, Gml2, Gosr2, Gpx2, Gpx3, Gsta1, Gsta3, Gsta4,
Gstk1, Gstm1, Gstm2, Gstm3, Gstm4, Gstm6, Gstt1, Guk1, Gzmk, H2-Q2, H3c15, Hace1, Hacl1, Hba-a1, Hbb-b1, Hck, Herpud1, Higd1c, Hint3, Hsp90aa1, Hspa1b, Hspa4l, Hsph1, Hycc2, Ifih1,
Ifit1, Ifit3, Ifitm3, Ifitm6, Ifrd1, Ift172, Igh-VJ558, Igkv12-46, Igkv6-15, Igkv6-23, Igkv8-30, Iglv1, Il18, Il33, Insig2, Insl6, Isg15, Iyd, Jchain, Katna1, Kctd12, Kdelr1, Klhl9, Krtap19-3, Leap2,
LOC433053, Lpar3, Lpgat1, Lratd1, Lrrc40, Lsm8, Ltb4r2, Ly6m, Lypd8l, Lysmd3, Map7d1, Mapre3, Max, Mbl2, Mcfd2, Mertk, Metrnl, Mien1, Mme, Mmp15, Mtx2, Mx1, Myl9, Myom1, Myzap,
Nat8f4, Nat8f5, Ndufa5, Ndufb3, Ndufb6, Nipsnap2, Nkiras1, Myc, Npdc1, Nr1d2, Nr1h3, Nudt5, Nudt7, Oas1a, Oas1d, Oas2, Oas3, Oasl1, Oasl2, Obox1, Odc1, Oma1, Opa1, Ormdl3, Oxct1,
Papss2, Pard6b, Pcdhb15, Pex11a, Pfkfb3, Pgm1, Pgm2, Phlda1, Pkig, Plek2, Plekha1, Plpp3, Pm20d1, Pmm1, Pnpla7, Rbp7, Pou2af1, Ppid, Prdm1, Prelid3b, Prkg2, Proz, Cap1, Prxl2a, Rab30,
Rdh10, Rec8, Reep5, Reg1, Reg3a, Reg4, Retsat, Rhoc, Rida, Cck, Rmdn3, Rnf19b, Rnf6, Rras, Rsad2, Samd8, Samsn1, Cd36, Sco2, Scoc, Sdhd, Sema7a, Serpina3g, Sfn, Sp5,
Sgk2, Siah1b, Skap2, Slc16a3, Gda, Slc28a2, Slc2a2, Slc30a6, Slc39a4, Slc41a2, Slc46a1, Slc4a7, Slfn4, Smagp, Smndc1, Smpdl3b, Smpx, Snhg6, Sparcl1, Spart, Spats2l, Spns2, Sppl2a, Sprr1a, Spryd7,
St14, St3gal1, St3gal6, Sucnr1, Sycp3, Taf13, Tagln, Tap2, Me1, Tdp2, Tinagl1, Tlcd4, Tm4sf20, Tmem126a, Tmem129, Tmem176a, Tmem184b, Tmem230, Tmem243, Tmem37, Tmprss4, Tnfsf13, Tnfsf13b, Tor1a, Tppp3,
Tra2a, Treh, Trim15, Trim25, Trim30a, Trp53inp2, Tubb2a, Ubc, Ubd, Ube2l6, Ugdh, Upb1, Usp18, Usp2, Usp33, Wee1, Wnt7a, Zbp1, Zcchc8, Zfp652, Zfp768

Gene set: quercetin DB04216 mouse GSE4262 sample 3429
Study: GSE4262
